# GPSM1

Organism: Homo sapiens
Source: CM4AI KOLF21J CRISPRi Gene Perturbation Atlas, Harmonizome

Up-regulated genes (206):
ABCB9, ACOT1, ACSM1, ADAM12, ADGRG7, ADTRP, AIPL1, AKR1C2, ALDH3A1, ALKBH1, ANKRD2, ANXA1, ARL8B, ARR3, ASCL1, ATP13A5, BFSP2, BICD2, BRD3, BSND, BTBD16, BTK, C11orf86, C2orf78, C8G,
C9orf43, CBARP, CBX8, CCL27, CCR6, CD160, CD300LF, CDC42EP2, CDCP2, CHI3L2, CLDN5, CNIH4, COX4I2, CUL3, CXCL1, CYP26C1, CYP4F8, DCTN4, DDRGK1, DEFA5, DHX58, DIPK2B, DMBX1, DTHD1, DUSP29,
DUSP8, DUXB, DYNAP, EDN2, EMC10, EME2, FAM25A, FAM3A, FOXD1, FPR2, FRMPD3, GABRG1, GALR3, GARIN4, GBP3, GCOM1, GIMAP8, GJA3, GJD2, GLOD5, GLYAT, GNG13, GOLGA6D, GOLGA8M, GOLGA8N,
GPR179, GPR21, GPR68, H2AC6, H3C14, HAGH, HEMK2, HES1, HHIPL2, HIC1, HMGCS2, HTR3C, IFIT1B, ILRUN, ISLR2, KLF5, KLHL9, KLK2, KRT16, KRT17, LAIR1, LAMB2, LAMP3, LARP6, LGALS4,
LILRB3, LMF2, LMTK1, LPP, LRRC72, LRRN4, MAGED4, MBLAC1, MIS18A, MMP12, MMP15, MSC, MSL1, MTPAP, MYBPC1, MYL10, MYL12A, MYO1F, MYO5A, NAA20, NANOS2, NAPA, NEUROD2, NLRP10, NOX1,
NPIPA8, NPIPB8, NUPR1, NXPE4, NYAP2, OR2AG1, OR52A1, OR52N4, OR7G2, ORC6, P2RY6, PAPLN, PCDHA2, PCDHB6, PCDHGB2, PHYHIPL, PIGX, PLEKHS1, PPP1R11, PPP1R14D, PPP2R2C, PRPF4, PRPH, PRRT1B, PRRX1,
PTP4A1, PTPN7, PXT1, RASL10A, REELD1, RERGL, RGPD1, RNF183, SDR9C7, SDSL, SEL1L2, SELE, SFTPB, SGK2, SH2D1A, SLC22A14, SLC28A2, SLC2A11, SLC36A4, SMCO3, SMIM22, SNIP1, SNRPD3, SPDYC, SPDYE6,
SRD5A2, ST6GALNAC1, SYNE2, TAT, TBX10, TBX4, TEX36, TGM1, THOC7, TIMP2, TMOD1, TMPRSS4, TNFRSF18, TNFSF15, TNPO3, TNRC6C, TRIM7, TRPV5, TTC23, TWF2, VSTM1, VTCN1, WDR93, WFDC9, ZFP92,
ZMYND10, ZNF382, ZNF585A, ZNF805, ZNF883, ZSCAN32
